Organism: Homo sapiens
Source: Harmonizome dataset CMAP Signatures of Differentially Expressed Genes for Small Molecules
Set type: small molecule perturbation
Association: gene-small molecule associations by differential expression of gene following small molecule perturbation
Measurement: gene expression by microarray

Increased expression (98):
- ABCD1 (ATP binding cassette subfamily D member 1)
- ACADS (acyl-CoA dehydrogenase short chain)
- AKAP8L (A-kinase anchoring protein 8 like)
- ANKRD26 (ankyrin repeat domain 26)
- ASB8 (ankyrin repeat and SOCS box containing 8)
- ASPSCR1 (ASPSCR1 tether for SLC2A4, UBX domain containing)
- AURKA (aurora kinase A)
- B4GALT7 (beta-1,4-galactosyltransferase 7)
- BAD (BCL2 associated agonist of cell death)
- BAHCC1 (BAH domain and coiled-coil containing 1)
- BICRAL (BICRA like chromatin remodeling complex associated protein)
- BIN1 (bridging integrator 1)
- BLTP3B (bridge-like lipid transfer protein family member 3B)
- CABIN1 (calcineurin binding protein 1)
- CACTIN (cactin, spliceosome C complex subunit)
- CAPN15 (calpain 15)
- CDS1 (CDP-diacylglycerol synthase 1)
- CENPT (centromere protein T)
- CLGN (calmegin)
- COL4A2 (collagen type IV alpha 2 chain)
- COQ7 (coenzyme Q7, hydroxylase)
- CREM (cAMP responsive element modulator)
- CTNS (cystinosin, lysosomal cystine transporter)
- DNAJB9 (DnaJ heat shock protein family (Hsp40) member B9)
- DNMBP (dynamin binding protein)
- EEF2KMT (eukaryotic elongation factor 2 lysine methyltransferase)
- ETAA1 (ETAA1 activator of ATR kinase)
- FBXO9 (F-box protein 9)
- FNTB (farnesyltransferase, CAAX box, subunit beta)
- FXYD3 (FXYD domain containing ion transport regulator 3)
- GNG7 (G protein subunit gamma 7)
- H2AC14 (H2A clustered histone 14)
- H2AX (H2A.X variant histone)
- H2BC8 (H2B clustered histone 8)
- HAB1
- HDAC7 (histone deacetylase 7)
- HIF1AN (hypoxia inducible factor 1 subunit alpha inhibitor)
- KCTD7 (potassium channel tetramerization domain containing 7)
- KIAA0319L (KIAA0319 like)
- KRAS (KRas proto-oncogene, GTPase)
- KRT2 (keratin 2)
- LAIR2 (leukocyte associated immunoglobulin like receptor 2)
- LILRA2 (leukocyte immunoglobulin like receptor A2)
- LILRB3 (leukocyte immunoglobulin like receptor B3)
- LINS1 (lines homolog 1)
- MAFF (MAF bZIP transcription factor F)
- MAP4 (microtubule associated protein 4)
- MAPKAPK2 (MAPK activated protein kinase 2)
- MORC2 (MORC family CW-type zinc finger 2)
- MRM1 (mitochondrial rRNA methyltransferase 1)
- MRNIP (MRN complex interacting protein)
- MSRB2 (methionine sulfoxide reductase B2)
- MYRF (myelin regulatory factor)
- NIPBL (NIPBL cohesin loading factor)
- NOC4L (nucleolar complex associated 4 homolog)
- NSUN6 (NOP2/Sun RNA methyltransferase 6)
- NTHL1 (nth like DNA glycosylase 1)
- OSBPL2 (oxysterol binding protein like 2)
- PAPOLA (poly(A) polymerase alpha)
- PNPLA4 (patatin like domain 4, phospholipase and triacylglycerol lipase)
- PPARD (peroxisome proliferator activated receptor delta)
- PPIL2 (peptidylprolyl isomerase like 2)
- PPP1R7 (protein phosphatase 1 regulatory subunit 7)
- RARA (retinoic acid receptor alpha)
- REST (RE1 silencing transcription factor)
- RET (ret proto-oncogene)
- RPL35A (ribosomal protein L35a)
- RSAD1 (radical S-adenosyl methionine domain containing 1)
- RSPH14 (radial spoke head 14 homolog)
- RUSF1 (RUS family member 1)
- SASH1 (SAM and SH3 domain containing 1)
- SATB2 (SATB homeobox 2)
- SCAI (suppressor of cancer cell invasion)
- SEC23IP (SEC23 interacting protein)
- SGSM3 (small G protein signaling modulator 3)
- SIL1 (SIL1 nucleotide exchange factor)
- SIPA1L1 (signal induced proliferation associated 1 like 1)
- SMARCC2 (SWI/SNF related BAF chromatin remodeling complex subunit C2)
- SMARCD1 (SWI/SNF related BAF chromatin remodeling complex subunit D1)
- SMYD2 (SET and MYND domain containing 2)
- SNRPN (small nuclear ribonucleoprotein polypeptide N)
- SPR (sepiapterin reductase)
- SUOX (sulfite oxidase)
- SVIL (supervillin)
- TAGLN (transgelin)
- TAOK1 (TAO kinase 1)
- TCOF1 (treacle ribosome biogenesis factor 1)
- TEDC2 (tubulin epsilon and delta complex 2)
- TEX261 (testis expressed 261)
- TRADD (TNFRSF1A associated via death domain)
- TTLL1 (TTL family tubulin polyglutamylase complex subunit L1)
- TUSC2 (tumor suppressor 2, mitochondrial calcium regulator)
- USP34 (ubiquitin specific peptidase 34)
- VCPIP1 (valosin containing protein interacting protein 1)
- VEGFA (vascular endothelial growth factor A)
- WDTC1 (WD and tetratricopeptide repeats 1)
- ZNF254 (zinc finger protein 254)
- ZNF37BP (zinc finger protein 37B, pseudogene)

Decreased expression (99):
ABHD17B ADAM10 ADORA3 ANKRD40 ARMC7 ASB6 ASTE1 BCL2L2 CBL CD300C CD9 CDK3 CEP97 CFP CGREF1 CIAO3 CLSPN COG4 CTAGE9 CTNNBIP1 CX3CR1 DHRS9 ECI2 EML4 EOGT
EPHB6 FHIP2B FKBP9 GATB GMEB1 GSTM2 H1-4 H2BC10 HYAL3 INF2 IPPK KCNA3 KIAA0894 LIMD2 LIN7A LRRC37A2 LRRK1 MBTD1 MTERF4 NINJ1 NMB NPFFR1 ODF2 PDZD7 PIAS3
PIGH POLR1F RFNG RHBDF2 RNF122 RNF144A RNF25 RPL23AP32 SAMD9 SCAMP3 SCD5 SERINC5 SIRAL2 SLC12A9 SLC15A3 SLC17A5 SLC25A10 SLC29A3 SLC9A1 SLC9D1 SMA4 SNX15 SPIN1 STBD1 STX17
STYXL1 TAF15 TBX19 TBXAS1 TCTN2 TLE5 TMEM53 TNFSF9 TRMU TWSG1 UBQLN4 USP5 WDR91 YJU2B ZBTB39 ZBTB6 ZC3H3 ZHX2 ZNF23 ZNF304 ZNF552 ZNF654 ZNF665 ZNF747

Gene set: carisoprodol-1314
